GSE47504 Pdx-1pos - Mm Chip Islets
Homo sapiens, Enrichr library Diabetes Perturbations GEO 2022

Study: GSE47504
Set type: genes differentially expressed in disease samples or models against controls
Resource: https://appyters.maayanlab.cloud/#/Gene_Expression_T2D_Signatures

Down-regulated or lower (180):
PAH, PRRG4, CRP, PIGR, VTN, LRG1, APOA1, TCEA3, SCN3A, CXCR4, ADRB2, NR0B2, REG3G, CCL28, PROM1, MUC13, ABCG5, BANK1, CLEC10A, NAALADL2, ABCG8, SLC9A3, TMEM252, PLPPR4, HSD17B13,
EHHADH, PROM2, B4GALNT2, SLC19A2, SLC12A8, ALAD, ALPI, SERPINA7, AASS, ABCC2, GHRL, ITIH2, TFF3, APOF, ITGA6, MOSPD1, SACK1B, BCHE, SMIM24, UBLCP1, MUC1, TM6SF2, SORCS2, APOA4, GAL,
PRDX4, REG4, MME, CNGB3, NT5E, DDIT4, CDHR2, ENPP3, KDELR3, PDE8B, SLC4A10, APOB, ERBB2, ONECUT1, RBPJL, MOB3B, SPP1, TMPRSS2, KLHL38, CCDC68, KCNQ1, AMBP, PRAP1, ANXA13, MEP1B,
CDH17, PLA2G2D, IMPDH2, GPT2, TEAD2, LGALS2, TM4SF5, CABP2, SCN4B, ARHGEF26, FGF12, ITGB4, SLC6A9, PGF, MTTP, GNMT, SEL1L3, AQP8, SDR9C7, ITIH4, CCL24, VSIG4, ADAP2, ACE2, LYPD8,
TMEM54, ST6GALNAC2, ERBB3, VSIG2, ALB, TMEM45B, DERL3, RGS2, CTH, GUCY2C, CLCN5, MYL9, GSTO1, SEMA4G, FABP1, SHANK2, CPSF4, SORD, CD36, MAP3K13, BDH2, FOLR1, STK17B, RBP2, SLC7A3,
MYO1A, GUCA2B, ONECUT2, FGFR3, MALRD1, MYO5C, S100G, FBP2, PLK2, ST3GAL4, SLC28A3, PDE2A, MS4A1, CCL25, KRT20, CPB2, TRA2A, HOMER2, FIGN, FOLR2, CSRP2, CAMK1D, SULT1B1, GAMT, CDHR5,
PSAT1, OCEL1, MGAM, VWF, MYH11, PTF1A, GRP, PCP4L1, MRC1, TTPA, ADA, CIDEB, A1CF, SLC5A1, AGMO, ALDOB, PTGER3, PLEKHB1, MYO15B, FABP2, HABP2, HPN, MUC2, TMEM236, CLCA1,
MMP9, SARDH, TSPAN8, MT-ND6, AADAC
